Silenced gene: BTBD1
Species: Homo sapiens
Database: CM4AI KOLF21J CRISPRi Gene Perturbation Atlas, Harmonizome

Up-regulated genes (242):
A3GALT2, ABCA8, ACTL8, ACTR3C, ACY3, ADAMTS1, AGR3, AGTR1, ANKRD2, ANO2, APOL3, AQP6, ASB4, BIN2, BLOC1S5, BTBD16, BTNL8, C11orf16, C1orf162, C1QTNF9B, C20orf204, C22orf31, C7orf57, C8orf74, CA5A,
CA9, CALU, CAMK2N1, CASP4, CENPV, CFAP276, CIB4, CLEC14A, CLEC2A, CLEC4D, CLRN2, CMTM5, CNR2, COL21A1, COL6A5, CORO6, CPB1, CPLX4, CPO, CSF1R, CSF3, CTXN3, CX3CL1, CX3CR1, CXorf65,
CYP4B1, DACH1, DBX2, DCTN6, DDX60, DEFB109B, DMRT3, DMRTC1B, DNAAF11, DNAI1, DNAJC30, DRGX, EBF3, EGR3, ENO3, EPN3, ERICH6B, ERVFRD-1, EYA3, F2, FABP1, FAM168B, FAM209A, FASTK, FGF17,
FOLR2, FOXD1, GAL3ST2, GAREM2, GATA5, GH1, GIMAP2, GLIPR1L2, GLOD5, GLP2R, GP5, GPATCH8, GPBAR1, GPR142, GPR62, GREM1, GREM2, GYPB, H3-7, H3C13, H4C15, HAO2, HLF, HLX, HRH4,
IGFL2, IL31RA, IMPDH2, IRF5, KCNJ16, KCTD3, KLHL25, KLK15, KLLN, LCT, LHFPL7, LMX1B, LPA, LRRC56, LRRK2, LRTM2, LTA, LTF, MEIKIN, MKX, MORN3, MYEOV, MYH1, MYMK, MYOCOS,
MYOM3, NAP1L3, NCR1, NEURL3, NGB, NPIPB8, NPR3, NRSN2, NXPE2, OR14A2, OR2D2, OR51B5, OR51T1, OR6C74, OR7A17, OTOF, OVOL3, OXGR1, P2RX1, P2RX5, PANX1, PAX5, PAX8, PCDHGA4, PCDHGB2,
PEAK3, PHRF1, PIWIL1, PLIN5, PM20D1, PNMA6F, PNOC, PNRC2, POPDC1, POSTN, POU4F1, PPFIA3, PPP1R2B, PRDM6, PRR35, PSG4, PSMD4, PYGB, PYM1, RALGDS, RAX, RCC1L, RFX8, RHOXF2, RPEL1,
RS1, SCAND1, SCGN, SCPPPQ1, SH3TC2, SHCBP1L, SKOR2, SLC25A13, SLC35G2, SLC35G6, SLC38A3, SLC46A3, SLC6A7, SLC7A9, SLC9A3, SLC9C2, SLIT1, SMCO1, SMIM26, SMIM31, SNRPA1, SP100, SP7, SP9, SPDYE4,
ST6GAL2, STARD6, STPG3, SUN3, SYTL4, TAS1R1, TAS2R19, TBC1D28, TBXT, TCN1, TEX48, TF, TH, TNFRSF11B, TNFSF10, TOMM5, TPRX1, TREML2, TRIM10, TRIM50, TSPAN32, TSR1, TUBA3D, UBQLN3, UCP1,
UGT1A10, UNCX, UPK3A, VAV1, VSIG10L2, VTCN1, WBP2, ZACN, ZAR1L, ZBED6, ZC3H11D, ZFYVE27, ZNF467, ZNF492, ZNF646, ZNF726, ZPLD1
